# ZC3H10

Organism: Homo sapiens
Source: CM4AI KOLF21J CRISPRi Gene Perturbation Atlas, Harmonizome

Up-regulated genes (242):
GPR158, TMED7, SLC51A, RIN2, TM4SF19, AMIGO2, LRRIQ3, PYCR3, SPATS1, KCNA7, PITX3, GJA5, DAZAP2, HPGD, DISP1, SIRT4, APRT, PIWIL4, RAPGEF5, TMEM217, H2BC17, OVOL3, CNDP1, GRM6, MSI1,
DIABLO, SPX, SCN2B, ATP5MC2, ZC3H11C, TBC1D1, PTGER2, GPR162, H2BC1, TMPRSS5, LOC122526780, TMEM17, WDR87, SFXN3, SYNPO, JUN, PCED1A, OAZ3, PDSS2, TAS2R31, ANKRD37, ATOH8, ANKRD33, TEX38, TDRD1,
NAT1, CFAP206, MIS12, SLC6A2, EDN3, GRIN1, RARRES2, ZNF441, ZNF665, KIF19, PTGDR, IGSF1, PLA2G5, ARGFX, TMEM225B, CTSO, TUBA4B, ETV3, BATF2, SLC22A3, ACRV1, MUC6, TUBGCP4, GEN1, TFF3,
MID2, IDO2, SPMIP3, ENO2, TP73, SLC2A5, NCKAP1, CCDC85B, DNAAF4, EVPLL, H2BC10, ETFA, TICAM1, LRRC38, ETNPPL, SPDYE16, TCL1A, CIMAP1B, SEC14L2, PCARE, SNAI2, GABRR3, LY96, RCSD1, ZNF629,
CATSPERT, PEAK3, MYH3, ZNF703, NINL, RC3H1, LCAT, IL17C, SHISA3, PHF1, GPN3, SLC5A7, OPRK1, MESP1, NCMAP, TSPAN1, CBX7, C3, ZNF805, MFNG, ELMO2, ELOVL4, APOA1, EVA1A, SEC23A,
ACVRL1, GARIN1A, IFI27, ADRB3, ATXN7L2, TERB1, PYY, SLC44A4, SLC14A1, BCO1, C10orf105, BSND, CCDC6, PRDM15, FOXN4, LMAN1L, AHNAK2, TMEM33, LOC124903233, TEX12, KLHL41, IL11, PTPN11, KCNE2, C2CD4B,
SDHAF4, RFC3, LRG1, MAJIN, PLAC8, COX4I1, CBX5, GJD3, FOXI2, MLLT6, KCTD7, KNG1, C12orf42, CCDC74B, BLOC1S6, CYP26B1, KLK1, CCDC160, ZNF536, SERPINB3, TAL2, MELTF, CDK15, NPNT, NPIPA8,
STAB1, FCHO2, AGO4, MRPL1, SP140, ERVFRD-1, RTN1, NOTO, PROKR1, TNFSF15, GOLGA8N, THBD, CTXND1, PCDHGC3, RPS7, NEIL1, GPR78, CIC, DRICH1, TAS2R5, SLC22A9, FKBP2, IL1R1, SEC14L4, GRIA2,
ANGPTL6, TMEM14A, CARD9, CHRNA10, ADAM8, TXLNB, ZNF518A, TM4SF1, PCDH19, RBM46, ANKHD1, SEC62, IL4R, GNRH1, HS3ST6, KLHL31, SP7, TM4SF20, LTBP2, C5, MYH2, C5AR2, SAXO5, LOC124904542, DGAT2,
CPLX3, SPATA9, CPED1, AKAP14, SH3BP4, PCBD1, IER5L, HES4, UBC, SDF2L1, DSG3, ARHGAP15, NUDT19, IRF7, LTB4R2, NPIPA1, MUC1
